# Foxm1 Hek293T Reconstituted Isoforms GSE126564 2

Organism: Homo sapiens
Source: Enrichr library RNAseq Automatic GEO Signatures Human
Set type: genes differentially expressed between conditions of a GEO RNA-seq study

Up-regulated or higher (249):
AC010970.2, AC013264.1, ADAT2, AL589743.1, ALDH9A1, ANXA11, ARHGAP21, ARL17A, ARL17B, ARL6IP1, ASAP1, ASF1B, ASPM, ASXL1, ATL1, BAZ2B, BLOC1S5-TXNDC5, BNIP3, BORA, C8orf44-SGK3, CABLES1, CCNA2, CCNB1, CCNB2, CCNF,
CCPG1, CCSAP, CDC25B, CDC42BPA, CDK2AP2, CDKN2C, CDKN3, CDRT4, CELSR1, CENPF, CEP55, CFLAR, CHP1, CITED2, COQ8A, COX16, COX20, COX5A, CPT1A, CRLF3, CTNNA1, CYP4F2, CYP4F3, DEGS1, DHODH,
DNAJB1, DSC3, DSP, DUXAP9, EGLN3, EMD, ERCC5, FADS1, FAM217B, FAT4, FBXL20, FER1L5, FOXG1, FOXM1, FOXN3, FTSJ1, GAS1, GAS2L3, GJA3, GLRX5, GNRHR2P1, GPHRB, GPR157, GPSM2, GSTA4,
GTF2IP1, GTSE1, H2AX, H2BC4, H3-3A, H3C10, H3C2, H4C15, H4C16, HACE1, HAMP, HCFC1, HDGF, HERC5, HEXA, HMGN4, HNRNPUL2, HOXD3, HP1BP3, HSPA1B, HSPA6, HTT, HUWE1, IFNAR1, IGF1R,
IGF2BP1, INPP5D, ISY1-RAB43, ISYNA1, ITGB8, JARID2, JMJD1C, KBTBD2, KIF20A, KIF2C, KLF5, KNSTRN, KPNA2, KPNA6, LENG8, LLNLF-173C4.2, LMO7, LSR, MAB21L1, MAP1LC3B, MARCKS, MDFIC, MED25, MICB, MON1B,
MSH5-SAPCD1, MTCL2, MTRNR2L8, MXI1, MYORG, NADK2, NCOA3, NCR3LG1, NDE1, NDNF, NDRG3, NDUFAF4, NEURL1B, NFYA, NKX2-8, NOA1, NOL3, NR4A2, NUCB1, NUDCD2, NUDT3, NUSAP1, NUTM2B, ORC6, OSR2,
PAIP2B, PAX6, PBLD, PCDH10, PCDH9, PEG10, PHF6, PIK3CA, PIM1, PIMREG, PLCG2, PLIN2, POFUT3, POGLUT3, POLR2B, PPDPF, PRPH, PRRT3, PTTG1, RAB4B-EGLN2, RABL3, RADX, RAVER1, RBM3, RCC2,
REEP4, RNF26, RORB, RP11-1070B7.1, RP11-176H8.1, RP11-261C10.7, RP11-371A22.1, RP11-432B6.3, RP11-438J1.1, RP11-452G18.2, RP11-512M8.5, RP11-514O12.4, RP11-574K11.31, RPL9P8, RRM2, RSL1D1, RTF1, SACK1D, SALL3, SEMA7A, SGPL1, SHOX2, SIM1, SKA2, SKIDA1,
SKP1, SLC25A51, SLC43A2, SLX1A, SPRING1, SRSF8, ST8SIA4, STAG3L2, STIMATE-MUSTN1, SULT1B1, SUN1, TBC1D9, TDRKH, TFPI, TGIF1, TICRR, TLE4, TMEFF2, TMEM231, TMEM248, TNFRSF11A, TNRC18, TP53, TRIB1, TRIM45,
TRIM59, TROAP, TSPAN5, TSPYL2, TULP3, UBALD2, UBE2SP1, UBE4B, UCP2, UPK3BL1, USP13, VANGL1, VGLL4, WBP1, WDR74, WEE1, WNT6, YBX3, YWHAB, ZDBF2, ZNF514, ZNF675, ZNF789, ZNF823

Down-regulated or lower (250):
ABHD16A, AC006486.9, AC009302.2, AC084219.2, ACAP3, ACE2, ACTR1B, ADK, AEN, AK9, AL109923.1, ANKHD1-EIF4EBP3, ANKRD44, AP000275.65, AP3B2, APC, ARG2, ATF3, ATG101, ATRX, BCL7B, BIVM-ERCC5, BOD1, BORCS7-ASMT, BORCS8-MEF2B,
BUD31, C2, CALHM2, CASS4, CAV2, CCAR1, CCDC157, CCT6A2P, CCT6A3P, CDC27, CDH15, CENPE, CEP295, CEP57L1, CEPT1, CFAP57, CH17-264B6.3, CHKB, CLASRP, CNOT10, CNPY2, CNTROB, COBLL1, CPEB4, CPT1B,
CSTB, CTD-2132N18.3, CTD-2369P2.12, CXCR5, CYB5R1, CYC1, DDIT3, DDR2, DDX10, DDX19B, DENND3, DEPDC1, DHFRP1, DLGAP5, DNAH7, DNAI3, DNAI4, DNAJB2, DNHD1, DRP2, DUSP8, EIF2B2, EIF2B3, EMC9, ENOX2,
ENTR1, ERF, FAM53C, FARSA, FBXL6, FBXW8, FSD1L, G2E3, GADD45A, GALNT18, GEM, GFER, GGNBP2, GH1, GNRHR2, GPHRA, GRAMD4P3, GRHL3, GRIP1, GZF1, H2BC11, H4C14, HDIP1, HYPK, IFRD1,
IFT81, INTS12, ISG15, ITFG2, IWS1, JAKMIP1, JUN, KCP, KIDINS220, KIF24, KLC4, KLF10, KRCC1, KRTAP19-1, LIF, LL0XNC01-240C2.1, LMBRD2, LMOD1, LNX2, LRCH2, LRRC24, LTN1, MARCHF7, MEX3A, MGAM,
MMUT, MRGBP, MRPL21, MRPL23, MRPS14, MSH5, MT-ATP6, MT-CYB, MT-ND2, MT-ND4, MT-ND4L, MTATP6P1, NCAPG, NDC80, NET1, NFKBIL1, NME1, NME7, NPIPB6, NR1I3, OVGP1, PALM2AKAP2, PHF21B, PHLDA3, PI4KAP1,
PIAS1, PIBF1, PITPNB, PLCD1, PLIN1, POC5, POGLUT1, POLR2J, PPP2R5B, PRC1, PRKD1, PRKN, PSMC3IP, PSRC1, PTGES3L-AARSD1, PYURF, RASSF1, RBM14-RBM4, RFX2, RIMBP3B, RIOK1, RP1-241P17.4, RP11-111H13.1, RP11-244H3.4, RP11-326A19.5,
RP11-475I24.9, RP11-514P8.6, RP11-611O2.3, RP11-619A10.1, RP11-98J23.2, RP13-1032I1.10, RP5-994D16.12, RPGRIP1L, RPL38, RSBN1, RSRC2, SAP30L, SCAPER, SDHAP1, SGO2, SHISA4, SHLD2P3, SLC25A25, SLX1B, SMC6, SMG1P3, SMG1P5, SNHG32, SP3, SRGAP3,
SRSF10, STX8, SYS1-DBNDD2, TARS1, TBX19, TCEAL7, THRA, THUMPD2, TIMM44, TLCD4-RWDD3, TMEM147, TMEM198, TMEM232, TMEM260, TMEM39B, TMTC1, TRIM35, TRIM39, TSSC4, UAP1L1, UCKL1, UIMC1, USP15, UVRAG, WAC,
WAS, WASH4P, WDR31, WDR35, XRCC1, YIPF2, YJU2B, YY1AP1, ZBTB17, ZBTB21, ZBTB38, ZBTB41, ZIC5, ZMYM4, ZNF148, ZNF250, ZNF473, ZNF510, ZNF571, ZNF654, ZNF767P, ZNF79, ZNG1C, ZRSR2, ZZZ3

Study: GSE126564
